CPC002 HCC515 24H-trichostatin a-10.0
Homo sapiens, Enrichr library LINCS L1000 Chem Pert

Set type: genes differentially expressed after treatment with a drug or compound
Resource: https://clue.io/

Up-regulated or higher (169):
APMAP ITGB3 FAM168A COPA EPS8L1 AOC3 CBFA2T2 ZNF586 NAXD MEIS3P1 CLASP2 FAM174C GADD45A C9ORF38 ETV3 ST3GAL6 HEBP1 BABAM2 VWA7 AIMP1 NOTCH1 PMPCA ZNF862 ETV5 APOE
ARID1A CFH FOXG1 H2AX EMG1 COPS7B ZNF821 ITGB4 CDC14A MELK SLC25A14 RAB3GAP2 DSG2 DHRS12 ARHGAP28 EI24 CAPG MTMR7 ANKMY1 DNMT3L ASAP3 FAS TEDC2 BBX CXCL5
ELK1 AK2 BEST2 MPIG6B GOLGA1 ZNF813 COPZ2 CASQ2 CDK13 FRS2 PNKP BAX COL18A1 NR2F6 AGBL2 FGFR2 BCL6 CD58 GSK3A DGCR8 TMEM230 DLGAP2 PNLIPRP2 TJP1 COG4
ZNF816 CDKN2D MYNN ZNF91 DCAF11 CACNA1D FNDC3B ALDH7A1 EDA GULP1 ACAT2 AGPAT1 NPAT ETV2 RETREG2 APBB2 B9D2 FUS IL6ST VCAM1 PPP1R3D RNH1 HLA-DRA MAMLD1 AKR1C2
CHERP CCT6A NCR3 IGHM BATF SPDEF DST KIF18B DRD1 ABCD1 PLPBP MAP3K4 BHMT2 HAB1 COL6A3 ATP6V0A2 CLCN7 STK10 CCNA1 ASB4 CYP21A2 NBR1 ZNF274 ELP4 FBXO24
CCND2 ANKRA2 PTPRF CCND1 RARB NFKB2 MAP2K2 COL1A1 ENDOU ADIPOR1 GTF2E2 IPO13 FAM182B GNAI2 ACKR4 DSTNP2 ERBB3 CYP2E1 HSPH1 CCNA2 TRIM2 ASPH SEPTIN6 BCL7A ALAS1
SDHAF3 ANGEL2 GHR DPT PACSIN3 AP1S1 PROS1 CRH PGM1 CS CD44 CA12 CHRD BAIAP3 HTR5A CTNNA1 ADARB1 XK GSTM1

Down-regulated or lower (245):
AASDHPPT, ABCE1, ABCF2, ACTB, ACTR2, ACTR5, ACVR1, ADAMTS9, ADCY1, ADCY9, ADD3, ADGRE3, ADH5, AGER, AK2, AKT3, AKTIP, ALMS1, ALX3, AMD1, AMH, ANK1, ANKRD12, ANKRD2, ANKRD27,
AP2S1, APAF1, APOH, APPBP2, AQP1, ARHGDIB, ARHGEF40, ARID4B, ARID5B, ARMC8, ARSB, ASB1, ASGR1, ASIC2, ASMT, ASNS, ATP2A3, ATP5MJ, ATP6AP2, ATP6V0A4, ATP6V1D, B3GALT1, BAD, BBIP1, BCLAF1,
BCR, BICD2, BIN1, BLCAP, BLK, BRAP, BRD4, BTN3A1, BUB1, BUB1B, C2CD2, CACNG1, CACNG2, CAD, CALM1, CALML3, CALU, CAMK2G, CASP10, CBX3, CCDC81, CCL18, CCL5, CD47, CD6,
CD84, CDC16, CDC42EP2, CDH10, CDH18, CDHR1, CDHR5, CDKL5, CDKN1C, CEP76, CES3, CFLAR, CHD7, CHL1, CHRNA4, CLCN3, CLCNKB, CLDN9, CLOCK, CNOT7, COA1, COL10A1, COL4A6, COL5A1, COL8A1,
CRYBB1, CTRB2, CTRL, CUL9, DAXX, DBN1, DCK, DDOST, DDX43, DEGS1, DENR, DNAH9, DNAJC4, DNAJC6, DNASE2, DUSP3, DUSP4, EED, EHBP1, EHMT1, EIF4A1, EIF4G1, ELAC1, ELMO1, EPRS1,
ERLIN1, ETF1, EYA2, F3, FAM120A, FAM13A, FBXO11, FERMT2, FGF18, FGFR2, FLOT1, FOLH1, FOSL1, FOXI1, FRAT1, FRAT2, FTSJ1, FUBP1, FXYD3, FZD2, GABRG2, GAPDH, GATA1, GATA3, GCNT1,
GFI1B, GHITM, GK, GMIP, GML, GNAS, GNL3L, GORASP2, GPAA1, GPATCH1, GPATCH3, GPLD1, GPR25, GPX7, GSTA1, GTF2A1, GUCA2B, GUCY1A2, H2AC6, H2AC8, HAMP, HHEX, HK2, HLA-DMA, HNRNPC,
HOMER3, HROB, ID4, IFNA14, IKBKE, JMJD6, JPT2, KCNK15, KDELR2, KIF14, KNG1, LDB3, LINC01565, LSR, METRN, MTDH, MVB12B, MYBL2, NIPSNAP1, NR1H2, NRG1, OXCT1, PCLAF, PCM1, PHKB,
PIGB, PMS2P3, PRDX6, PRKCI, PSMC6, PSME2, PSPH, PTK2B, PTPRC, PUF60, PUM2, PUS7L, RAB21, RAB3GAP1, RFC2, RFX5, RPA3, RPN1, RRN3, SGF29, SH3BP5, SHB, SLC19A4P, SLC25A46, SLF2,
SMAD3, SMNDC1, SNHG20, SPTAN1, STAT5B, TAFAZZIN, TCERG1, TIMM17B, TJAP1, TOX4, TRAM2, TRMT5, TUBB6, UBE3B, UBE3C, UGCG, UTP25, VPS72, XBP1, ZC2HC1C
